Organism: Homo sapiens
Source: Enrichr library L1000 Kinase and GPCR Perturbations
Set type: genes differentially expressed after knockdown, knockout, mutation or overexpression of the named gene
Resource: https://clue.io/

Up-regulated or higher (300):
SLC38A10, ZNF493, MUSK, FLJ11292, PDE6H, CDC73, JHY, BTBD8, FOXD3, ZNF141, KRTAP4-7, PCDHB17P, SRY, NDST1, GADD45A, BPNT1, SLC22A11, ZNF778, MTMR3, PARP11, TMA16, LOC57399, CRYBA1, ZNF749, HS6ST1,
TBR1, SYT17, KRTAP9-9, AFAP1, ELAVL3, TLL1, TXNIP, TTLL1, TMEM238L, ZBTB33, TEX12, SPATA31F2P, PSG11, PDE12, C22orf46P, ANO2, TTTY2, CCDC181, PDE6B, GC, CHRNB4, CYLD, CHD9, MED31, ZNF695,
ZNF674, ZNF355P, ADCY9, CTAGE11P, PLPPR4, GRIN2D, FAABTP, ERBB3, LOC145678, DUSP21, WDR45, ISL1, DCC, FRS2, LOC441204, COL8A1, ZNF696, BTG4, TSHZ2, MIEF1, TRMT44, ZNF214, HS3ST3B1, KCNG1, RBM8A,
ALOX15, ADCY10, FBXO42, DNAJC17, CYLC1, FAM90A1, POU1F1, BCL2, ZNF287, OR7C2, CYSLTR1, GPR45, TRANK1, GFM1, TNP2, SUPT7L, ZNF221, NBR2, ASB4, TEC, SNTG2, GLRA3, PTH, RNF14, ZNF770,
CLCA3P, KCNK15, ZNF80, ZNF157, GABRR1, ZNF224, IFNA16, MGC2752, CDADC1, CASS4, FAM186A, ZXDB, ZNF354A, LINC00588, MYO5A, ZNF552, DOC2A, KNL1, PCDHA5, PTTG2, BAHD1, ZNF132, CBLN1, ZNF821, LRRC40,
NFRKB, RPL37, ATP8B3, CCPG1, RIMS2, RPS6KA2, CHRNE, ZNF81, NHERF2, OPN1SW, SFXN3, CSH1, CPVL, RAVER2, SEMA3F, ADAM3A, GRM7, STARD8, TRIM23, AP4E1, UBQLN3, RAB9BP1, GTF2B, ASMTL-AS1, CDC14A,
CPD, DKFZP434C153, VPS9D1, CEACAM4, OGFOD3, DRICH1, ESM1, KCNK13, ATP10A, GOLGB1, CCDC88A, CPN1, OR7E87P, LAMB4, WIPI1, IFNA2, H4C1, CCAR2, THNSL1, C3orf36, WDTC1, H3C1, MTHFD2L, PTGER3, CATR1,
TAS2R7, CNTN5, MTMR7, ZIC4, TACR1, IREB2, SGSM2, ADM2, EXOSC1, ZNF467, GRK4, STXBP3, CYLC2, ZNF205-AS1, PHAF1, SPO11, RFX3, RABEP1, ITGB1, OR2F2, GNGT1, OR2B2, SIKE1, FOXE3, ADGRL4,
SH3GLB1, ELOA2, THPO, NABP1, NCAM1, TAT, PRPF6, RTL8C, PKD2L2, EPHA5, LCOR, KCNA2, DBF4B, ZNF787, ANKRD36BP2, ZPR1P1, PDE6C, LRRK1, GNL3LP1, FOXF1, MYF5, MGC4859, GABRB1, PRO2012, MARS1,
PIBF1, PDC, SOX18, GP6, WNT3, JCAD, ADRA1A, CCDC121, TSPAN2, L3MBTL1, ZNF668, MED22, CSF3R, MEG3, F2RL2, NACAD, TARS2, NPHP1, HDAC11, RARS2, DBT, RIPK1, ZNF688, SPICE1, SEC24B,
TBX6, CSH2, GCM2, BPESC1, CDH8, LMOD1, MLNR, TRO, FCGR1A, MCHR1, ZNF343, MTCL2, BRD1, RAD50, NAG18, TAS2R8, ZNF549, IKZF4, CDIP1, OGFR, TRPC7, MMP27, ZHX3, SERTAD2, LINC01587,
GCNT4, AGRP, TAS2R9, CYP4F11, GPER1, RNF17, ETAA1, VASH1, CYRIB, SLC66A3, ULK1, SMAD5-AS1, SOS2, MAU2, OBSL1, RBMXL2, NEUROG2, ZNF780B, HIF3A, MTAP, NR2E1, RIPOR1, HYI, GUCY1A2, IFNA5

Down-regulated or lower (300):
PDSS1, CNPY2, INPP5B, INTS15, ANP32A, CREB5, GCN1, PGK1, RFPL3S, FBXO22, SLCO1A2, RBP3, MRM1, USP39, CDKN2B, IL4, TNFRSF1A, STRN4, ARMC6, TMEM97, ATAD3A, MRPS12, HSP90AA1, RNF141, AARS1,
POP5, RRM2, SFSWAP, API5, NPPB, CNOT1, SNRPA1, MRPS28, WDR4, ALG6, CLCN5, SPR, CCL17, MAP3K10, HAUS5, RAD54B, ALDH9A1, HMGB3, FZR1, PIDD1, NUP160, SF3B3, RHOV, OXA1L, ATP5PO,
TBCD, MIS18A, KIF1C, CCDC85B, PROCR, RRM1, CRY2, RPS15, CSNK1G2, SYT2, EXTL3, SH2B1, NDUFA3, ZNF174, TUBG1, THOC1, WDHD1, FAM174C, RECQL4, SPP2, METTL1, CYP24A1, RAD51D, TMEM248, TMEM120B,
SMYD5, TECR, POLDIP2, IPO7, GPS1, DARS2, LHX5, SLC35C1, INPP5E, PHB2, BACH2, POU6F1, SS18L2, FHL3, YLPM1, COPS7B, FGB, NCAPH, MRPS7, ATXN7, TRAPPC12, FAF1, TEX264, CD70, BCO1,
PTPN18, ANTXR1, GTF2A2, FANCC, ZNF32, FBXO40, SAYSD1, CATSPERZ, UNG, TRIM66, LOC646934, STRA13, GPRC5A, EIF2B1, PUF60, POP1, LRRC14, PAPOLA, SKA1, CFAP20, POLR2C, CSK, MLL4, MIA, SRRT,
RPL10L, CNTN6, CSTF2, HEATR3, RPL7A, RAF1, MCTS1, CAMSAP1, GLMN, CDHR2, FLNB, TRAT1, MAPKAPK2, DHPS, COX4I1, SEMA4G, ORMDL2, CLASP1, HNRNPUL2, HJURP, CACNA1B, RGS3, KAT6A, NOC4L, C6orf47,
RPL27, LRRC20, SP2, RRN3P1, ZC3H7A, ARHGAP11A, RIN1, KIF15, FOXM1, TMEM80, RPL29, ZBP1, ATXN7L1, CBLB, CALM1, LOC254896, TMEM109, UBE2M, SPHK2, BARX2, DHX34, RECQL5, AASS, PPP2R5D, GDF15,
OPN3, KLF12, GALK2, SGK2, PSD4, SLC4A7, CMC2, MIA2, MYO10, NAGLU, CCDC70, SUB1, SCEL, ADAM19, EEF1AKMT2, KLHL7, ZFP37, C1QBP, SEPTIN10, LTBP2, PCNX1, NUP205, AOPEP, SP110, FER,
HMGB1, SCN1B, RNF8, ZDHHC6, HSPH1, GLG1, NDUFA9, FAM120A, CHAF1A, FTSJ1, COX6B1, KCNH4, SMAD9, URGCP, PLCB3, ASAP1-IT1, TAF6, UXT, CCDC106, IMPDH1, ACKR5, CCNT1, RASSF7, SZRD1, DCK,
TADA3, YBX3, SRPK3, DNAJC7, LRRFIP2, THADA, RBMX, UBE2E3, SUCLG2, GCNT3, ADPRM, SKIC8, ZBTB18, BRD4, GART, HERC3, PPFIBP2, TSR2, ZNF574, GPATCH8, AAAS, TMEM126B, MGAT5, POLQ, CDC25A,
OGFOD2, RNASEH2A, CNOT9, BUB1, H3-4, PFN1, SMIM8, OGDH, DCAF15, TRAM2, PIGC, ERAL1, PLK1, AP1S1, BIRC5, PNMA2, GINS3, MLEC, NDUFB11, SERP1, LMO7, RRP7A, ETV4, PKMYT1, KIF4A,
DCTPP1, SMAD4, FAM222B, AKAP8, TIMM10, PHKA1, WAS, EIF4E2, CLCNKB, EXOG, CBR1, NUDCD3, COA1, SCAPER, RPLP1, CDC50A, PIGF, MCRS1, TEX261, NENF, MNAT1, LIG3, STX3, WDR59, EBP

Gene set: TYRO3 knockdown 96h A549
